# 24hr vitamin A

Organism: Rattus norvegicus
Source: Enrichr library TG GATES 2020
Set type: genes differentially expressed in rat or human cells and tissues after a compound
Resource: https://toxico.nibiohn.go.jp/english/

Genes (75):
Acsf2, Acyp2, Akr1c12, Akr1c19, Aox1, Atg10, Bub1b, Ca2, Ca5a, Cbx1, Ccnd1, Cfl2, Chchd4l1, Cish, Cldn25, Crat, Cxcl12, Cyp26a1, Cyp4a8, Cyp51, Cyp8b1, Dcn, Dpyd, Dtymk, Duoxa1,
Ecd, Edil3, Ets2, Fabp7, Fads1, Fads2, Fdps, Foxa3, Gnmt, Hes6, Hsd17b7, Ifi27l2a, Igfbp2, Il6r, Inhbe, Ip6k2, Irx1, Isg20, Klf3, Lss, Mcm10, Mt2, Myc, Nedd9, Nfe2l2,
Nfil3, Nfyb, Nrip1, Olfml3, Osbpl3, Pdk4, Ppp1r10, Proser2, Rasgef1b, Rnf144b, Sgk1, Skil, Slc25a25, Slc34a2, Snap29, Syf2, Tet3, Tkfc, Tyms, Uhrf1, Usp2, Vcl, Wsb1, Zfp354a, Zfp367
